Map2k7  mouse GSE3530 sample 994
Mus musculus, Enrichr library Gene Perturbations from GEO

Study: GSE3530
Set type: genes differentially expressed after knockdown, knockout, mutation or overexpression of the named gene
Resource: http://www.ncbi.nlm.nih.gov/geo/

Up-regulated or higher (414):
Rpl8, Actb, Csrp3, Rtraf, Ctsd, Pcyox1, Col1a2, Picalm, Rpl36a, Gm10335, Rps7, Bnip3, Nrep, Cd74, Egr1, Fxyd1, LOC100504120, H2bc13, H3f5, Rps3a1, Cnbp, Lamp2, Actr3, Rheb, Tmed2,
Col5a2, Nsfl1c, Pacsin2, Ssr3, Rela, Actg1, Cd59a, Clip4, Hsbp1, Tuba1b, Cltc, Cilp, Fat1, Ndufs1, Mgp, Bgn, Pakap, Apoe, Rpl17-ps9, Ppp1ca, LHFP, Ppif, Tgtp1, Ldb3, Rab18,
Hopx, Myl6, Atp6ap2, Slc20a2, Malat1, Fgl2, LOC100044627, Lmod2, Pcolce, Adam9, Rcan1, Col1a1, Prxl2b, Lrrc2, Slmap, Serpinh1, Rpl3, H3f3b, Pkd2, Ptma, Fbxo32, Gyg1, Prdx3, Rps18-ps6, Antxr2,
Tax1bp3, Col4a1, Sar1b, Oaz2, Ppm1b, Hsp90b1, Irs1, Rplp0, Rap1b, Msn, Ndufv1, Ackr3, Clptm1l, Esr1, Ndufs5, Atp6ap1, Nedd4, Col15a1, Tpm4, Lama2, Smim14, 9530006C21Rik, Myom2, Xist, Naca,
Synpo2l, Ppa2, Ltbp4, Lrpprc, Eif3k, Pygb, Rrad, Ppia, Ap1m1, Emp1, Rpl4, Rpl23a, Polr2m, Cygb, Mrpl32, Cox8a, Cd9, Vbp1, P4hb, Plaat3, Adprhl1, Saraf, Vti1b, Igfbp7, Postn,
Gm6788, Snrnp27, Plpp3, Col3a1, Hbegf, Fdx1, Mylk3, Sparcl1, Gm10268, Mcl1, Ago2, Ctnnb1, Unc45b, Vdac2, Dennd5a, Rps6-ps4, Lum, Vim, Phyh, Rhoq, Ranbp1, Npm1, Casq1, Acta1, Ndufb3,
Itga6, Nppa, Gm5805, Slc38a2, Rpl27a, Pdia3, Fnta, Rpl18, Hsp90aa1, Ccn2, Slain2, Csnk2b, Gdpd3, Pdk4, Cct7, Msrb3, Crtap, Rpl26, Nrap, Alpk3, Nexn, Rpl34, Rpl13, Atp1b1, LOC630855,
Gm6402, Aimp1, Gabarap, Clic5, Otud1, Tmx1, Ehd4, Rplp2, Timm17a, Cfl2, Prnp, Aplnr, Mmp2, Igtp, Snx3, Srsf5, Rps8, Fam98a, Nfe2l1, Myadm, Rps26, Akr1a1, Fh1, Perp, Ankrd23,
Gps1, Acyp2, Nap1l1, Usp13, C1qbp, Fstl1, Rpl10, Ogn, Pcna, Nudt3, Rps14, Sfr1, Egln1, Smpdl3a, Cap2, Tnfrsf12a, Rpl6, Mat2b, Calm2, Psmd14, Dbp, Hspa5, Anxa5, Rabac1, Nckap1,
Pabpc4, Lmod3, Echs1, Ube2d3, Popdc3, Sparc, Tprg1l, Fam174b, Pxdn, Mybpc2, Rpl17-ps10, Dynlrb1, Eif3f, Myh7, Rps17, Jpt1, Lclat1, Pmpcb, Rplp1, Eif4a1, Vps35, Yap1, Cd81, Tecr, Cpe,
H2-K1, Ankrd1, Mfge8, Abra, Rab21, Capza2, Prpf8, Col6a1, Cst3, Lmcd1, Rhob, Slc35f5, Rps9, Acot13, Rasl11b, Cish, Ubxn1, Bicc1, H2-Eb1, Gm4596, Mrpl42, Ppp2r1a, Wfs1, Rpl7a, Fndc3b,
Plbd1, Cct2, Rpl9, Mrfap1, Ilk, Tmed9, Ndrg4, Fhod3, Ank, Rpl41, Fhl1, Hspd1, Sumo2, Ccdc80, Col4a2, Erdr1x, Gvin1, Mlip, Crip1, Mrpl39, Nudt19, Rps23, B2m, Rhoc, Synpo2,
Eif4e3, Gbp7, Sirt2, Dnaja4, Rpl35a, Des, 1110002E22Rik, Iigp1, Serinc1, Rps21, Plet1os, Hsp90ab1, Lonp1, Rac1, Dusp1, Usp47, Emc2, Dars1, Nucb1, Lamtor1, Ubxn2a, Hectd1, Eef1g, Hspb8, Cbfb,
Rras2, Tcp1, Hspb6, Capn2, Itm2c, Gmpr, Ppib, Ndfip1, Msrb2, Mfap5, Hspb1, H3f3a, Srp54a, Alpk2, Slc25a11, Islr, Tnip1, BC023105, Oaz1-ps, Pmp22, Reep5, 2310022B05Rik, Hnrnpu, Casq2, Thbs4,
Oat, Atp1a2, Selenow, Trim35, Gpam, Gask1b, Clip1, Calr, Wnk1, Mlf1, Pigp, Cfl1, Srp19, Azin1, Serpine1, Slc12a7, Bccip, Nceh1, Ugp2, Ghitm, Immp1l, Ipo5, Mlf2, LOC100048552, Lamtor3,
Col6a2, Ppp2r3a, Gpx3, Meox1, Tmsb4x, Hacd1, Irgm2, Ndufc2, Sspn, Rhoa, Nppb, Gpx1, Eif4a2, Eif2s3x, Chpt1, Rnaset2a, Rbm20, Rtn4, Bhlhe40, Rpl22, Rsrp1, Nek9, Klhl41, Spryd7, Arl2bp,
Hmgn1, Sptbn1, Xirp1, Hint1, Cavin4, Itgb5, Psma4, Nap1l4, Col6a3, Prkar1a, Rps5, Spcs3, Spcs1, Sar1a

Down-regulated or lower (186):
1200015M12Rik, 1200016E24RIK, 3000002C10Rik, 3930401B19Rik, 6720475J19Rik, Acaa2, Acadm, Acads, Acadvl, Aco2, Actc1, Actn2, Agl, Alad, Alas2, Aldoa, Aqp1, Atp2a2, Atp5f1a, Atp5f1b, Atp5f1d, Atp5f1e, Atp5mc3, Atp5me, Atp5mf,
Atp5pb, Atp5pd, Atp5pf, Atp5po, Bex1, Ccng1, Chchd10, Chchd2, Ckm, Ckmt2, Cox4i1, Cox5a, Cox5b, Cox6a2, Cox6b1, Cox6c, Cox7a1, Cox7a2, Cox8b, Cpt1b, Cyc1, Dcn, Ddit4, Depp1, Dhrs11,
Dmpk, E430024C06RIK, Ech1, Eci1, Eef1a2, Egln3, Eno3, Epn1, Ero1a, Etfa, Etfb, Fabp3, Fabp4, Fhl2, Fth1, Fus, Gapdh, Gatd3a, Cycs, Gm10293, Gm12191, GM19558, Gm3150, Gm4076, Gm8225,
Gm9790, Gsk3a, Gsn, Hadh, Hadha, Hadhb, Hba-a2, Hbb-b1, Herpud1, Hk2, Hrc, Hspb7, Idh3g, Ifi211, Ldha, Ldhb, Lmo7, LOC100503721, LOC100505088, Lpl, Ly6c1, Map1lc3a, Mb, Mdh2, Mpc1,
Mpc2, Psap, Mybpc3, Myl2, Myl3, Mylk4, Myoz2, Myzap, Ndufa1, Ndufa10, Ndufa13, Ndufa3, Ndufa8, Ndufa9, Ndufab1, Ndufb10, Ndufb11, Ndufb6, Ndufb7, Ndufb8, Ndufb9, Ndufs2, Ndufs6, Ndufs8, Ndufv3,
Nme2, Nnt, Oxct1, Pah, Pgm5, Pik3r1, Pink1, Pkm, Plin4, Pln, Ppip5k2, Pptc7, Prmt1, Prpf19, Ptgds, Pxmp2, Tns1, Rcan2, Rgcc, Romo1, Rpl13a, Rpl28, Rpl31-ps12, Rpl31-ps17, Rpl38,
Rps2, Rps27a, Rps28, Rps29, Ryr2, Sdhb, Sdhc, Slc25a3, Slc25a4, Snx17, Sord, Xdh, Strip2, Suclg1, Tcap, Tcl1b3, Tecrl, Tesc, Timp3, Tmem147, Tnnc1, Tnni3, Tnnt2, Tpm1, Tpt1, Trim54,
Ttll1, Tuba4a, Ubc, Uba52, Uqcr11, Uqcrb, Uqcrc1, Uqcrc2, Uqcrfs1, Zbtb16
